# MBD1 KO MOUSE GSE52547 CREEDSID GENE 2835

Organism: Mus musculus
Source: Enrichr library TF Perturbations Followed by Expression
Set type: genes differentially expressed after knockdown, knockout, mutation or overexpression of the named gene
Resource: http://www.ncbi.nlm.nih.gov/geo/

Up-regulated or higher (184):
4930563M21Rik, Aard, Abca4, Abcb6, Abhd4, Acacb, Ada, Adamts20, Adh7, Akap1, Allc, Alppl2, Arl11, Asb2, Aurkc, B4galnt4, Bcat1, Birc5, Bmp10, C4a, Cacna2d4, Cacng7, Cartpt, Cbln4, Ccr7,
Cd3g, Cd8a, Cd8b1, Cdx4, Cela1, Cep85, Chrna10, Chrna9, Chst1, Clasrp, Cldn18, Cldn6, Clspn, Cnbd2, Ccr4, Coch, Col6a6, Col9a1, Ctnnal1, Ctsz, Cxcr4, Dct, Dctd, Ddx43, Degs1,
Det1, Dntt, Dppa3, Rho, Echdc2, Fcgr2b, Fcrla, Fkbp5, Galntl5, Gcm1, Gdf3, Gdpgp1, Gja4, Gkn2, Gldc, Gpc6, Gpr132, Gpr143, Gprc5a, Grk5, Gstm2, H1f1, H1f4, H2ac4, Haus4,
Hspa1a, Hvcn1, Ighm, Il22, Il27ra, Il33, Itpripl2, Izumo1, Jam2, Jchain, Kif2b, Krt27, Krt33a, Lama1, Lcp2, Lipt2, Lmntd2, Lrrc31, Ly6k, Mapk8ip3, Mas1, Mdk, Mfge8, Mgp, Mims2,
Miox, Mmp25, Myh2, Myl7, Myo7a, Myoc, Mzb1, Nlrp5, Nrap, Nt5dc2, Nxpe3, Omp, Ooep, Pcdhga1, Pcdhga4, Pcdhga7, Pcdhgb4, Phkg1, Pik3c2a, Pkig, Pla2g1b, Plcd3, Plk1, Pmf1, Pmis2,
Pnpla3, Polr3e, Ppat, Prex1, Prrt3, Ptprcap, Ptprg, Pygo1, Rgs6, Rhoh, Rnase6, Rpp14, S100a16, S100a4, Sbspon, Sec14l4, Selplg, Serinc3, Serpinh1, Sfrp2, Sh2d4b, Skap1, Slamf6, Slc10a1, Slc22a13,
Slc22a14, Slc25a47, Slc35g1, Slc39a5, Slco4a1, Slpi, Smco2, St6galnac3, Stk32b, Sycn, Sympk, Tacr2, Tamalin, Tctn1, Tgif2, Thrsp, Tie1, Tm4sf19, Tmem178, Tmem38b, Tnn, Tnp1, Trgv2, Trim13, Tubb3,
Tyrobp, Uchl1, Ucp1, Uts2, Wfdc12, Wfdc5, Wnt2, Zfp14, Zmynd15

Down-regulated or lower (195):
Ppara Il13ra2 Tnfsf4 Bbs12 CKMT1A Abhd17c Nherf4 Ccnb1ip1 Il24 Klhl25 Tm4sf20 Mbd1 Crhbp F10 Gimap1 Serpina7 Ptpn22 Clca1 Dera Slc60a1 Mall Ngrn Crisp3 Tdo2 P2ry13
Mxra8 Cdc42ep2 Serpinb11 Cldn2 Reep6 Lipm Styxl1 Lhfpl1 Synpr Fjx1 Zcwpw2 Hsd17b6 Reg3a Smr3a Gzmb Sec11c Nmbr Il1f10 Anxa10 Apoc3 Spryd4 Pla2g4c Sprr2g Fibin Mctp2
Arhgap6 Setmar Asic5 Gpr50 Septin5 Ttr Lipg Fkbp11 Pdcl2 Mgst1 Tmigd1 Thnsl2 Kprp Orm1 Chrm5 Hoxd4 Epyc Brinp3 Guca2b Mro Th Ttc34 Nr1i3 Sertad4 Cacna2d3
Tnfaip6 Gsta4 Me2 Pdgfb Anxa13 Plcz1 Vax2 Otor Fam135b Lmntd1 Gabra6 Syt17 Calcr Hddc3 Rgs5 Il17d Prdx5 CSN1S2AP Lce1c Rxfp3 Mlkl Lcn12 Lpcat2 Vnn3 Sptlc3
Alkbh1 Tkfc Hebp1 Ccdc63 Coq7 Rbfa Apoc2 Agmat Rgs7bp Catsper2 Smcp Krt84 Pak1 Pklr Tmem207 Dkk2 Epgn Htr1a Guca2a Ppp1r3f Hdhd2 Slc51b Prap1 Cfap53 Coprs
Cdh26 Ell3 Mrc1 F3 Fsd2 Lmod1 Exd1 Bmal2 Prr9 Pcsk1 Ttll7 Spink5 Cldn12 Hspb7 Nars1 Bche Cetn2 Mmp20 Btbd3 Itga10 Lgals4 Lcn8 Dio2 Rhag P2ry12
Tmem126b Ceacam18 Ostn Crisp1 Ms4a10 Lipn Lce1e Pla2g7 Mucl1 Gprin3 Apoa4 Fev Clrn3 Grem1 Apoa1 Fgf3 Wee2 Kcne3 Sntn Haus1 Tgm3 Clca2 Pdia5 Sprr2f Grhl1
Spink4 Ccdc162 Amy1 Bicd1 Ctu1 Mrps35 Cbx7 Krt6a Gpx7 Degs2 Muc15 Iqch Ugt1a9 Slc16a14 Htra4 Azgp1 Cadps Tfap2b Trim31 Trim21

Study: GSE52547
